Organism: Homo sapiens
Source: Harmonizome dataset NIBR DRUG-seq U2OS MoA Box Gene Expression Profiles
Set type: drug perturbation
Association: gene-drug perturbation associations by differential expression of gene following drug perturbation
Measurement: gene expression by RNA-seq

Increased expression (43):
PPDPF, COPZ1, RPS2, BUD31, RPL37A, PGP, RPS15, COX8A, PLEC, PMEPA1, FTL, TBCB, KIAA1210, SNX8, EIF5AL1, CLPP, FBXW5, NDUFA13, TMEM222, NDUFV3, NPLOC4, APEH, SEC61A1, P4HA2, HMGA1,
BCAR1, ZNRD2, TIMM17B, SSR4, NDUFB10, FAAP20, MED25, EGFL7, MVP, MYL12B, NDUFA11, PHPT1, MBOAT7, LGALS1, PSMB6, SPDL1, SNRPD2, POLR2E

Decreased expression (107):
PIM3 NACC1 RPL9 SRPK1 HSBP1 ACTG1 TSR2 HDHD5 ARPC2 DYNLL1 PRAME RPL3 S100A10 ATP6AP1 EIF4G2 POLGARF EIF1 ZCCHC17 RPS20 OGA COX5A TUBB6 RPL4 PGK1 LTAP1
RWDD1 RPS23 CDK4 RAD21 HSD17B8 RSL24D1 SLBP LMCD1 COPS7A NBEAL1 RAB5IF YBX1 RPL10L DERPC TPM1 RPL26 ANXA10 FKBP3 ATP1B3 RPL5 ATXN10 COX7A2 ARF6 PINK1 RPL6
ASAP1 MRPL43 RPL7 TAF9 TARDBP CHD1L RPS6 TCF7L2 CMSS1 PHLDB2 CRLS1 COA1 CENPV SMCHD1 WASHC2A TPT1 NTAN1 RPL27A RTL8B LSM5 HAUS2 ZNF395 DBI EEF1E1 HNRNPDL
HNRNPD SRSF3 SAV1 EPB41 SERPINB1 HOXC10 EIF3I NME1-NME2 RPS27A JTB ARPC3 KRT34 TUBA1C RRAS2 RPL12 MRPL32 ELAVL1 STRADA ATP5MC2 BET1 TMEM245 PSRC1 YBX3 VSTM1 CMTM8
COX17 FYN PLEKHA8 CDKN2C RPL26L1 GCC1 TAF7

Gene list: CA-16-ZL71_0.1uM
Dose=0.1uM, Ceftriaxone, Antibiotic;Antibacterial;organic anion transporter inhibitor targeting SLC15A1, SLC22A6, SLC22A8, SLC22A11, pbp2b (Novartis, 5479530)
Link: https://pubchem.ncbi.nlm.nih.gov/compound/5479530
